# CPC006 TYKNU 6H-trichostatin a-10.0

Organism: Homo sapiens
Source: Enrichr library LINCS L1000 Chem Pert
Set type: genes differentially expressed after treatment with a drug or compound
Resource: https://clue.io/

Up-regulated or higher (93):
- HUNK (hormonally up-regulated Neu-associated kinase)
- ALDH9A1 (aldehyde dehydrogenase 9 family member A1)
- TCP11L1 (t-complex 11 like 1)
- CCNA1 (cyclin A1)
- CYP2U1 (cytochrome P450 family 2 subfamily U member 1)
- CLEC16A (C-type lectin domain containing 16A)
- MLLT11 (MLLT11 transcription factor 7 cofactor)
- TCF20 (transcription factor 20)
- NR3C1 (nuclear receptor subfamily 3 group C member 1)
- TGFB2 (transforming growth factor beta 2)
- ARSD (arylsulfatase D)
- DCLK1 (doublecortin like kinase 1)
- EMG1 (EMG1 N1-specific pseudouridine methyltransferase)
- BAP1 (BRCA1 associated deubiquitinase 1)
- ASMTL (acetylserotonin O-methyltransferase like)
- ESR1 (estrogen receptor 1)
- RETREG2 (reticulophagy regulator family member 2)
- DICER1 (dicer 1, ribonuclease III)
- IFT122 (intraflagellar transport 122)
- FRMPD1 (FERM and PDZ domain containing 1)
- COPS8 (COP9 signalosome subunit 8)
- EDNRA (endothelin receptor type A)
- IGHM (immunoglobulin heavy constant mu)
- DKK3 (dickkopf Wnt signaling pathway inhibitor 3)
- BNIP3 (BCL2 interacting protein 3)
- PLS1 (plastin 1)
- PPP2R3C (protein phosphatase 2 regulatory subunit B''gamma)
- HSPH1 (heat shock protein family H (Hsp110) member 1)
- HUS1 (HUS1 checkpoint clamp component)
- PTGES (prostaglandin E synthase)
- CCL8 (C-C motif chemokine ligand 8)
- CCNA2 (cyclin A2)
- ANKRA2 (ankyrin repeat family A member 2)
- H2AX (H2A.X variant histone)
- GNB5 (G protein subunit beta 5)
- OR1D2 (olfactory receptor family 1 subfamily D member 2)
- DAG1 (dystroglycan 1)
- CCNF (cyclin F)
- TJP1 (tight junction protein 1)
- ALDOA (aldolase, fructose-bisphosphate A)
- MELK (maternal embryonic leucine zipper kinase)
- CMAS (cytidine monophosphate N-acetylneuraminic acid synthetase)
- FLAD1 (flavin adenine dinucleotide synthetase 1)
- CCDC144A (coiled-coil domain containing 144A)
- CYP11A1 (cytochrome P450 family 11 subfamily A member 1)
- ITSN2 (intersectin 2)
- RAB11B (RAB11B, member RAS oncogene family)
- DYNLL1 (dynein light chain LC8-type 1)
- DR1 (down-regulator of transcription 1)
- ACO2 (aconitase 2)
- DSG2 (desmoglein 2)
- XRCC4 (X-ray repair cross complementing 4)
- ATF7IP (activating transcription factor 7 interacting protein)
- C11orf71 (chromosome 11 open reading frame 71)
- CHRNA2 (cholinergic receptor nicotinic alpha 2 subunit)
- GRK6 (G protein-coupled receptor kinase 6)
- DST (dystonin)
- KDM3A (lysine demethylase 3A)
- ZNF512B (zinc finger protein 512B)
- BMP15 (bone morphogenetic protein 15)
- ELAVL4 (ELAV like RNA binding protein 4)
- COPS7B (COP9 signalosome subunit 7B)
- CYP1A2 (cytochrome P450 family 1 subfamily A member 2)
- FZD9 (frizzled class receptor 9)
- NAXD (NAD(P)HX dehydratase)
- CLEC1B (C-type lectin domain family 1 member B)
- GOLGA1 (golgin A1)
- FAM182B (family with sequence similarity 182 member B)
- ACKR4 (atypical chemokine receptor 4)
- CHRDL1 (chordin like 1)
- BNC2 (basonuclin zinc finger protein 2)
- DCTD (dCMP deaminase)
- MTERF3 (mitochondrial transcription termination factor 3)
- DNAH3 (dynein axonemal heavy chain 3)
- PTPRO (protein tyrosine phosphatase receptor type O)
- OTUB1 (OTU deubiquitinase, ubiquitin aldehyde binding 1)
- C14orf93 (chromosome 14 open reading frame 93)
- GOLGB1 (golgin B1)
- NUDCD3 (NudC domain containing 3)
- KIF18B (kinesin family member 18B)
- BBLN (bublin coiled coil protein)
- APOE (apolipoprotein E)
- DRD1 (dopamine receptor D1)
- DPT (dermatopontin)
- ADAMTS8 (ADAM metallopeptidase with thrombospondin type 1 motif 8)
- LOC220594
- CLEC4A (C-type lectin domain family 4 member A)
- CORO1A (coronin 1A)
- CCL18 (C-C motif chemokine ligand 18)
- ZNF586 (zinc finger protein 586)
- MLN (motilin)
- CORIN (corin, serine peptidase)
- PRCP (prolylcarboxypeptidase)

Down-regulated or lower (103):
ACSL5, ACTR5, ACYP2, ADM, AIMP2, AKIRIN2-AS1, AKR1A1, ALG12, ALX3, AP1M2, AP3S2, APOBR, ARHGAP33, ARHGEF7, ARID5B, ARL3, ARMH3, ASGR1, ASMTL-AS1, ATG12, ATN1, ATP5PO, ATP6V0E1, ATP6V1C1, BAD,
BAHCC1, BCL2L10, BCR, BTBD3, CAB39L, CACNB2, CADM4, CALY, CAMK2B, CCDC81, CCL5, CDK10, CEP57, CLEC7A, CNTFR, CPSF7, CSPG5, CTNND1, DDX3X, DMAC2L, DNAH9, DNAJC4, DNAJC6, DNPH1, DPY19L2P2,
DTNA, ECEL1, EHMT1, EIF5A, EPHA3, EPHB1, EPRS1, EPS8L2, ERAP2, FAM50A, FGA, FHL1, FOXG1, FPGT, GABRR2, GFER, GM2A, GPAA1, HAVCR1, HBB, HFE, HNRNPA3P1, HSD17B11, IDUA, JMJD6,
JPT2, KNOP1, LPGAT1, MAPKAPK2, MST1R, NALF2, NRAS, NUP133, NUS1P3, NUSAP1, OGT, PAK6, PHKB, PMS2P5, POLB, RAD9A, RECK, RFX5, RUVBL1, SCYL3, SGF29, SH3BP5, TGFB3, TMEM258, TNFRSF21,
UBE2L6, ZXDB, ZXDC
